Gene list: CPC005 A549 24H-tamoxifen, 4-hydroxy-, (z)--10.0
Species: Homo sapiens
Database: Enrichr library LINCS L1000 Chem Pert
Set type: genes differentially expressed after treatment with a drug or compound
Resource: https://clue.io/

Up-regulated or higher (86):
- ETS2 (ETS proto-oncogene 2, transcription factor)
- DLGAP1 (DLG associated protein 1)
- GOLGB1 (golgin B1)
- C2CD5 (C2 calcium dependent domain containing 5)
- C1QL1 (complement C1q like 1)
- CBFA2T2 (CBFA2/RUNX1 partner transcriptional co-repressor 2)
- ARHGAP35 (Rho GTPase activating protein 35)
- RECK (reversion inducing cysteine rich protein with kazal motifs)
- ADAM28 (ADAM metallopeptidase domain 28)
- GHR (growth hormone receptor)
- RPS6KB1 (ribosomal protein S6 kinase B1)
- CHRND (cholinergic receptor nicotinic delta subunit)
- AKR1C1 (aldo-keto reductase family 1 member C1)
- BUB1 (BUB1 mitotic checkpoint serine/threonine kinase)
- MSH6 (mutS homolog 6)
- CCL8 (C-C motif chemokine ligand 8)
- CA12 (carbonic anhydrase 12)
- PROM1 (prominin 1)
- BEX4 (brain expressed X-linked 4)
- ASCL1 (achaete-scute family bHLH transcription factor 1)
- CHMP2B (charged multivesicular body protein 2B)
- CDC20 (cell division cycle 20)
- CDK4 (cyclin dependent kinase 4)
- EP400 (E1A binding protein p400)
- DSG2 (desmoglein 2)
- CCDC92 (coiled-coil domain containing 92)
- CIZ1 (CDKN1A interacting zinc finger protein 1)
- CYP2E1 (cytochrome P450 family 2 subfamily E member 1)
- ADCY9 (adenylate cyclase 9)
- DNAJC9 (DnaJ heat shock protein family (Hsp40) member C9)
- ITGA4 (integrin subunit alpha 4)
- TRIM2 (tripartite motif containing 2)
- FZD9 (frizzled class receptor 9)
- DPT (dermatopontin)
- CPNE1 (copine 1)
- EPRS1 (glutamyl-prolyl-tRNA synthetase 1)
- SF3B4 (splicing factor 3b subunit 4)
- HLTF (helicase like transcription factor)
- CD40 (CD40 molecule)
- BATF (basic leucine zipper ATF-like transcription factor)
- PROS1 (protein S)
- GGA2 (golgi associated, gamma adaptin ear containing, ARF binding protein 2)
- CHRDL1 (chordin like 1)
- PPP2R5D (protein phosphatase 2 regulatory subunit B'delta)
- CACNA1D (calcium voltage-gated channel subunit alpha1 D)
- ITM2B (integral membrane protein 2B)
- CDC14B (cell division cycle 14B)
- AMOT (angiomotin)
- BAX (BCL2 associated X, apoptosis regulator)
- CIAPIN1 (cytokine induced apoptosis inhibitor 1)
- PGAM1 (phosphoglycerate mutase 1)
- CLCNKB (chloride voltage-gated channel Kb)
- DNAH3 (dynein axonemal heavy chain 3)
- BET1 (Bet1 golgi vesicular membrane trafficking protein)
- ATRX (ATRX chromatin remodeler)
- BMP7 (bone morphogenetic protein 7)
- GPR12 (G protein-coupled receptor 12)
- OR10J1 (olfactory receptor family 10 subfamily J member 1)
- ARHGAP28 (Rho GTPase activating protein 28)
- ASMT (acetylserotonin O-methyltransferase)
- FICD (FIC domain protein adenylyltransferase)
- ADAM20 (ADAM metallopeptidase domain 20)
- CDH3 (cadherin 3)
- NAXD (NAD(P)HX dehydratase)
- CDK2 (cyclin dependent kinase 2)
- ARHGAP12 (Rho GTPase activating protein 12)
- BTF3P11 (basic transcription factor 3 pseudogene 11)
- DTNB (dystrobrevin beta)
- CLTA (clathrin light chain A)
- PLPBP (pyridoxal phosphate binding protein)
- G3BP1 (G3BP stress granule assembly factor 1)
- CACYBP (calcyclin binding protein)
- ABL1 (ABL proto-oncogene 1, non-receptor tyrosine kinase)
- NOTCH1 (notch receptor 1)
- DLGAP4 (DLG associated protein 4)
- AP1S1 (adaptor related protein complex 1 subunit sigma 1)
- CFAP45 (cilia and flagella associated protein 45)
- GMNN (geminin DNA replication inhibitor)
- PMAIP1 (phorbol-12-myristate-13-acetate-induced protein 1)
- RASGRP2 (RAS guanyl releasing protein 2)
- CLCN7 (Cl-/H+ antiporter 7)
- XRCC4 (X-ray repair cross complementing 4)
- CR2 (complement C3d receptor 2)
- KRT31 (keratin 31)
- CLPX (caseinolytic mitochondrial matrix peptidase chaperone subunit X)
- CRISP3 (cysteine rich secretory protein 3)

Down-regulated or lower (33):
ABCA5, ACRV1, ADAM3A, ADRA2A, APOE, ARFRP1, ARIH1, BCL7A, BMP10, C1orf35, CALU, CCDC81, CLDN15, CLN8, CLSTN1, COCH, COPZ1, CORIN, CPN2, CYP51A1, DYNLT3, DYRK2, EPB41L1, FLJ42627, GABRR2,
HS3ST1, NOX4, POU3F2, RB1, SESN1, SLC14A2, SNHG20, SPEN
